Genes Up-Regulated In Expression In NSCs Lines HD180i.5 And HD60i.4 From HD Patients GSE37517
Mus musculus, Enrichr library HDSigDB Mouse 2021

Study: GSE37517
Set type: gene signatures collected for Huntington's disease research
Resource: https://www.hdinhd.org/

Genes (1338):
A2m, Aacs, Aamdc, Abca5, Abca6, Abca9, Abcc1, Abcc4, Abcg2, Abhd12, Abhd14a, Abhd3, Abraxas1, Acap2, Acat2, Acer3, Acp2, Acsbg1, Acss3, Actn1, Acvrl1, Acy1, Adam32, Adamts1, Adamts12,
Adamts13, Adamts2, Adamts9, Adamtsl1, Adcy3, Adcy4, Add3, Adgra2, Adgrd1, Adgre5, Adgrf5, Adgrl1, Adhfe1, Adipor2, Adnp2, Adora2a, Adra2a, Afap1l2, Afdn, Aff1, Aff2, Aff3, Afg2a, Aga, Agpat4,
Ahnak, Ahr, Aif1, Akap12, Akap5, Alcam, Aldh2, Aldoc, Alg1, Amd1, Amotl1, Amt, Angpt1, Angpt2, Ankmy2, Ankrd6, Ano1, Anxa4, Ap1s1, Apba1, Apba2, Apcdd1, Apoc1, Apod, Arap1,
Arap3, Arfgef1, Arg2, Arhgap42, Arhgdib, Arhgef17, Arhgef28, Arhgef6, Arid3a, Arid5b, Arl14ep, Arl15, Arrb1, Atp10d, Atp11c, Atp13a2, Atp1b3, Atp9a, Atrnl1, Atxn1, Axl, B3galnt1, B3glct, B3gnt2, B4galt6,
Baalc, Baiap3, Basp1, Baz2b, Bbs4, Bbs7, Bcar1, Bcas3, Bcl2, Bicc1, Bmerb1, Bmp2, Bmp7, Bmpr1a, Bmyc, Bsg, Bst2, Btbd3, Bzw2, C1galt1, C1qtnf4, C1qtnf7, C1rl, C9, Cabcoco1,
Cacna1c, Cacnb2, Calcoco2, Calhm5, Calm2, Calm3, Camk1d, Camk1g, Capn5, Caprin2, Caps2, Card6, Carmn, Casp1, Casp6, Casp8, Castor1, Cat, Cc2d2a, Ccdc169, Ccdc68, Ccdc80, Ccl28, Ccnd1, Ccnjl,
Ccpg1, Cd248, Cd302, Cd4, Cd46, Cd48, Cd52, Cd55, Cd69, Cd81, Cd93, Cdc14a, Cdc42ep4, Cdca7l, Cdh10, Cdh11, Cdh13, Cdh19, Cdh24, Cdh3, Cdh8, Cdhr3, Cdin1, Cdipt, Cdk19,
Cdkl5, Cdkn1b, Cdkn2a, Cdkn2b, Cdx2, Ceacam2, Cep120, Cep126, Cep135, Cep44, Cep83, Cer1, Cfap299, Cfhr1, Cflar, Cgnl1, Chic1, Chodl, Chrm2, Chst1, Chst2, Chst3, Chsy3, Cib2, Cibar1,
Cilp, Cisd1, Cited2, Clcn7, Cldn11, Cldn7, Clec11a, Clec12a, Clec12b, Clec1a, Clic1, Clic5, Clmn, Clmp, Cln5, Cln8, Cmklr1, Cmtm6, Cnksr3, Cnmd, Cnn2, Cnpy3, Cnpy4, Cnr1, Cntn4,
Cntn5, Cntnap1, Col1a2, Col4a5, Colec10, Commd8, Cops6, Cpa6, Cpeb2, Cped1, Cpne2, Cpped1, Cpq, Cps1, Cpsf1, Cpxm1, Crabp2, Crispld1, Crybg3, Cryz, Csf1, Cspg4, Cthrc1, Ctps2, Ctsa,
Ctsb, Ctsc, Ctsd, Ctsl, Ctso, Ctsz, Cttnbp2, Cxcl12, Cyba, Cygb, Cyp1b1, Cyp2r1, Cyp7b1, Cyth1, Cytl1, Daam2, Dab2, Dab2ip, Dach1, Dact1, Dcbld1, Dchs1, Dcph1, Ddit4l, Ddx3x,
Ddx3y, Ddx60, Dennd11, Dennd1b, Dgkh, Dglucy, Diaph1, Diaph2, Dio3, Dis3l, Disc1, Dlgap1, Dlx1, Dlx2, Dnm1, Dnph1, Dock1, Dock5, Dok4, Dpp4, Dpysl2, Dpysl3, Dram1, Dram2, Dsc2,
Dsc3, Dse, Dsg2, Dsp, Dusp10, Dusp14, Dusp16, Dusp4, Dusp5, Dusp7, Dynlt3, Dynlt5, Dyrk2, Ece1, Edaradd, Ednra, Efemp2, Efnb1, Efnb3, Egfr, Ehbp1, Ehd3, Eif1ax, Elk3, Ell2,
Elovl1, Elovl3, Elovl4, Emcn, Emid1, Emilin3, Eml1, Eml3, Emp3, Endod1, Eng, Enpp1, Enpp2, Epas1, Epha3, Epha4, Epha6, Epha7, Ephb2, Ephb6, Ephx1, Ephx4, Eps15, Eps8, Erap1,
Erg, Ermp1, Ero1a, Ero1b, Esd, Ets1, Ets2, Etv6, Exoc2, Exoc3l2, F3, Fabp5, Fam117b, Fam13c, Fam149a, Fam219b, Fam89a, Far2, Fbln1, Fbn1, Fbn2, Fbxl4, Fbxo17, Fbxo24, Fbxo8,
Fcgr2b, Fcho2, Fgd5, Fgd6, Fgf5, Fgfr2, Fgfr3, Fhl1, Fhl2, Fhod1, Fibin, Fignl2, Fkbp5, Flnb, Flrt1, Flrt2, Flt1, Fmnl2, Fnbp1, Fnip2, Foxd1, Foxf1, Foxf2, Foxk1, Frem1,
Frg1, Frmd4a, Frmd6, Frrs1, Frzb, Furin, Fut10, Fut8, Fxn, Fzd1, Fzd2, Fzd6, Fzd8, Gab1, Gabarapl1, Gabrg2, Gabrg3, Galnt1, Galnt13, Galnt4, Galnt5, Gap43, Gas7, Gata3, Gcnt4,
Gdf10, Gdf11, Gem, Ggt1, Ggt5, Ghr, Gipc3, Gja1, Gjb2, Gjb6, Gla, Glb1, Glcci1, Gli1, Gli2, Glipr1, Glis3, Glmn, Glmp, Glrx, Gls, Gmfg, Gna12, Gna14, Gnao1,
Gnb4, Gnptab, Golim4, Golm1, Gpat3, Gpc4, Gpcpd1, Gpr137b, Gpr20, Gpr4, Gpr63, Gpsm3, Gramd1c, Grap, Grb10, Greb1, Gria4, Grpr, Gstk1, Gstm2, Gstm7, Gsto1, Gstt1, Gucy1a1, Gulp1,
Gypc, H2aj, H3c13, H4c14, H6pd, Hacd1, Hacd3, Hacd4, Hace1, Hand1, Hand2, Has2, Hcst, Hdac1, Hebp1, Heg1, Heph, Herc6, Hes1, Hgf, Hgsnat, Hhip, Hic1, Hlx, Hmces,
Hmcn1, Hmga2, Hmgcr, Hmgcs1, Hnmt, Hoxa1, Hoxa3, Hoxa4, Hoxa5, Hoxa6, Hoxa7, Hoxa9, Hoxb13, Hoxb2, Hoxb3, Hoxb4, Hoxb5, Hoxb6, Hoxb7, Hoxb8, Hoxb9, Hoxc10, Hoxc11, Hoxc4, Hoxc5,
Hoxc6, Hoxc8, Hoxc9, Hpgd, Hps3, Hs3st5, Hsd17b11, Hspa1a, Hspa1b, Hspa2, Hspb6, Htr1d, Htr2a, Htra1, Htra3, Hvcn1, Ica1l, Id1, Id2, Id3, Idh1, Ier3, Ier3ip1, Iffo2, Ifi30,
Ifi44l, Ifitm1, Ifitm10, Ifitm2, Igdcc3, Igfbp3, Igfbp4, Igfbp7, Ikbke, Ikzf4, Il12rb2, Il1r1, Il1rapl2, Il27ra, Il2rb, Il6st, Il7, Il7r, Ilk, Impg2, Inka1, Inpp4a, Inpp5a, Ints3, Ipmk,
Iqgap1, Iqgap2, Irag1, Irf6, Irs2, Itga2, Itga5, Itga6, Itga8, Itga9, Itgav, Itgb5, Itgbl1, Itih5, Itpr2, Itprid2, Jade2, Jak1, Jarid2, Jhy, Jpt2, Kat2b, Kat6b, Kcna2, Kcna4,
Kcna6, Kcne4, Kcng1, Kcnk2, Kcnma1, Kcnmb4, Kcnq5, Kctd1, Kctd12, Kctd14, Kctd15, Kctd21, Kctd7, Kdm5c, Kdm5d, Kdm6a, Kif26b, Kif5c, Klf11, Klf13, Klhl5, Klhl8, Klkb1, Klrc1, Klrc2,
Klrk1, Krt8, Krtap11-1, Krtap7-1, Krtap8-1, L1cam, L1td1, Lamc3, Laptm5, Large1, Lasp1, Lbh, Lbhd1, Lcorl, Lcp1, Lcp2, Ldb2, Ldlr, Lepr, Leprot, Lgals3bp, Lgals8, Lgalsl2, Lgi2, Lgr4,
Lhx8, Lifr, Lin28a, Lin28b, Lingo1, Lipa, Litaf, Lmo4, Lmo7, Lpar6, Lpcat2, Lpcat3, Lpcat4, Lpl, Lrch1, Lrmda, Lrp10, Lrp1b, Lrp4, Lrp6, Lrp8, Lrrc17, Lrrc32, Lrrc34, Lrrc8c,
Lrrc8d, Lrrk1, Lrrtm4, Lsamp, Lsm6, Ltbp1, Ltbr, Lum, Ly6e, Ly75, Lyn, Lypd6, Lypd6b, Lyrm9, Lysmd1, M6pr, Mab21l2, Maea, Mafb, Magi3, Maml2, Manba, Map1b, Map2k6, Map3k1,
Map3k11, Map3k3, Map7d3, Mapk10, Mapk3, Mapkapk3, Mapre2, Mbd5, Mbnl3, Mboat1, Mctp2, Mcub, Mdfi, Med12l, Megf9, Meis1, Mertk, Mgll, Mgst3, Mia, Mindy2, Mindy3, Mindy4, Mink1, Mipol1,
Mir10a, Mir143, Mir214, Mir218-2, Mir221, Mis18bp1, Mknk2, Mmp11, Mmp15, Mmp2, Mmrn1, Mob3a, Mob3b, Mov10, Mpp1, Mpzl1, Mrc2, Mrps6, Msmo1, Msn, Mtcl1, Mtfmt, Mtfr1, Mthfs, Myb,
Mybl1, Myh10, Myh9, Mylk, Myo1d, Myo6, Myo9b, Myof, Naaa, Naalad2, Nalcn, Nampt, Nanog, Nans, Nap1l2, Nav2, Ncoa2, Ncoa3, Nde1, Ndnf, Ndst3, Ndufc2, Ndufs4, Necap2, Nectin3,
Nemp2, Neo1, Nfatc2, Nhsl2, Nicn1, Nid1, Nid2, Nipal2, Nkrf, Nkx2-3, Nkx3-2, Nmd3, Nme4, Nmi, Nmt2, Nol4l, Nom1, Nostrin, Notch4, Npas1, Npas2, Npr3, Npw, Npy1r, Npy5r,
Nqo1, Nr1h3, Nr2f1, Nr2f2, Nrip3, Nrp1, Nrp2, Nrsn2, Nsdhl, Nsg1, Nt5dc1, Nt5e, Ntm, Nudt5, Nudt7, Numb, Oaf, Oca2, Olfm3, Olfml3, Opa3, Opcml, Orai2, Orai3, Osbpl10,
Osmr, Osr1, Ostf1, Otulinl, Oxr1, Pacs1, Pam, Papss2, Paqr7, Paqr8, Pard6g, Parp14, Parp8, Pawr, Pax9, Pbk, Pcdh10, Pcdh11x, Pcdh17, Pcdh18, Pcdh20, Pcdh9, Pcolce, Pcsk1, Pcsk6,
Pctp, Pcyox1, Pde10a, Pde1a, Pde1c, Pde3b, Pde4b, Pde5a, Pde7b, Pde8a, Pde8b, Pde9a, Pdgfra, Pdgfrb, Pdia5, Pdia6, Pdk4, Pdlim1, Pdzd2, Pear1, Peli2, Per2, Per3, Pgap3, Pgm2,
Phf1, Phf11c, Phf23, Phldb2, Phyhd1, Piezo1, Piezo2, Pigx, Pigz, Pik3cg, Pik3r1, Pik3r3, Pip5k1b, Pip5k1c, Pitpnc1, Pja1, Pkig, Pkn2, Pkp4, Plag1, Plat, Plbd1, Plcb1, Plcb2, Plcb4,
Plcg1, Plch1, Plcxd1, Pld1, Plekha2, Plekhf2, Plekhg3, Plekho2, Plin2, Plpp3, Plppr5, Plscr1, Pltp, Plvap, Plxna3, Plxnc1, Plxnd1, Pml, Pmp22, Pnrc1, Pon3, Pop5, Pou6f2, Ppfia2, Ppip5k1,
Ppp2r5a, Ppp3cc, Prcp, Prdm16, Prex2, Prkar2b, Prmt8, Prps2, Prss23, Prtg, Prxl2a, Prxl2c, Psat1, Ptch1, Ptch2, Ptchd4, Pten, Ptger2, Ptger4, Ptges, Pth1r, Pth2r, Ptk2, Ptp4a3, Ptpn13,
Ptpre, Ptprj, Ptprk, Pudp, Pycard, Rab23, Rab27a, Rab27b, Rab28, Rab31, Rab34, Rab37, Rab3c, Rac2, Rai1, Ralb, Ralgapa2, Ramp2, Ranbp3l, Rap1a, Rap2a, Rapgef2, Raph1, Rarg, Rasgef1b,
Rasgef1c, Rasl11b, Rassf2, Rassf8, Rb1cc1, Rbfa, Rbms1, Rbp1, Rbpms, Rbpms2, Rcan3, Rec8, Rere, Rerg, Ret, Rev3l, Rexo2, Rffl, Rgl1, Rgl2, Rgs17, Rgs4, Rhbdd2, Rhob, Rhobtb1,
Rhof, Rhou, Rilpl2, Rims2, Ripk1, Rln3, Rnase1, Rnf145, Rnf150, Rnf152, Rnf19a, Rnf213, Rnft1, Robo2, Rock2, Ror1, Ror2, Rp2, Rpp21, Rpp40, Rps4x, Rps6ka1, Rps6ka6, Rras, Rspo2,
Rspo3, Rsu1, Rtl5, Rtn1, Rubcnl, Runx2, Rwdd2b, Rxra, Rybp, S1pr3, Sall1, Sall4, Samd3, Sat1, Satb2, Saxo2, Saxo6, Sbf2, Scara3, Scara5, Scarb1, Scnn1a, Scube2, Scube3, Sdad1,
Sdc3, Selenom, Selenop, Sema3e, Sema3f, Sema4b, Sema5a, Sema6d, Senp7, Septin9, Serhl, Serpinb8, Serpine2, Sestd1, Setbp1, Sez6l2, Sfrp1, Sgk3, Sh2b3, Sh3bp1, Shank2, Shfl, Shh, Shox2, Shroom1,
Shroom2, Shroom3, Shroom4, Sik3, Sipa1l2, Skap2, Skida1, Slc13a5, Slc16a1, Slc16a5, Slc18a1, Slc18b1, Slc1a1, Slc1a5, Slc22a15, Slc22a16, Slc24a1, Slc25a1, Slc25a12, Slc25a15, Slc25a24, Slc25a43, Slc26a2, Slc26a6, Slc27a3,
Slc2a13, Slc2a3, Slc30a8, Slc31a1, Slc35a1, Slc35b3, Slc35b4, Slc35d1, Slc35d2, Slc39a8, Slc3a2, Slc40a1, Slc41a3, Slc43a2, Slc4a7, Slc5a3, Slc6a6, Slc6a9, Slc7a11, Slc7a2, Slc9a5, Slco2a1, Slco3a1, Slco4c1, Slitrk6,
Smad6, Smad7, Smagp, Smarca1, Smim14, Smox, Smtn, Smyd2, Snai1, Snap23, Sned1, Snhg16, Snrpd3, Snupn, Snx14, Snx25, Snx32, Snx7, Snx9, Socs1, Sod1, Sohlh2, Sord, Sorl1, Sort1,
Sox5, Sp100, Sp110, Sp140, Spag17, Spata13, Spata18, Specc1l, Spin4, Spon2, Spp1, Spred1, Spry1, Spry4, Sptlc2, Sptlc3, Srpx2, Ssh1, St3gal1, St3gal6, St6galnac2, St6galnac6, Stard4, Stard8, Stat4,
Stat6, Sting1, Stk10, Stmn2, Stom, Stra6, Stx18, Stx7, Stxbp3, Stxbp5, Stxbp6, Sulf1, Sulf2, Sumf2, Suox, Swap70, Syde1, Syk, Syngap1, Synm, Synpr, Syt15, Syt2, Tac1, Tacr1,
Tafa2, Tap2, Tbcb, Tbl1x, Tbx2, Tbx3, Tbxa2r, Tcf21, Tecr, Tek, Tenm1, Tenm2, Tfap2b, Tfap2c, Tfap4, Tfb1m, Tfpi, Tgfa, Tgfb1, Tgfb1i1, Tgfbi, Tgfbr2, Tgfbr3, Thnsl2, Thrb,
Thsd7a, Tiam1, Tiam2, Timp3, Tjp1, Tjp2, Tkt, Tle1, Tle2, Tln1, Tlr2, Tlr3, Tlr4, Tm4sf1, Tma16, Tmbim6, Tmc7, Tmem100, Tmem164, Tmem200a, Tmem204, Tmem242, Tmem256, Tmem26, Tmem267,
Tmem37, Tmem63a, Tmem87b, Tmem98, Tmod3, Tmx4, Tnfaip8, Tnfrsf10b, Tnfrsf11b, Tnfrsf1a, Tnrc18, Tns1, Tns3, Tom1l1, Tox, Tox2, Tpmt, Tpst1, Traf3ip2, Trafd1, Trank1, Trib2, Trim21, Trim6, Trim71,
Trpa1, Trpc1, Trpc3, Trpv2, Tsku, Tspan11, Tspan14, Tspan5, Tspan6, Tspyl5, Ttc38, Ttc39c, Ttll6, Tyro3, Tyrobp, Uap1, Uba7, Ubash3b, Ubl3, Ubxn10, Ulbp1, Unc5b, Unc5c, Usp24, Usp40,
Usp6nl, Usp9x, Usp9y, Uty, Vangl1, Vash1, Vat1l, Vcam1, Vegfc, Vps11, Vwde, Vxn, Washc4, Wdfy1, Wdr41, Wfikkn1, Whrn, Wif1, Wipi1, Wls, Wnt5a, Wwp2, Xaf1, Xylt1, Yap1,
Ypel2, Zbtb20, Zbtb38, Zbtb46, Zbtb9, Zc3h12c, Zc3hav1, Zdhhc18, Zfp3, Zfp36l2, Zfx, Zfyve16, Zfyve9
